# CTSC

Organism: Homo sapiens
Source: Harmonizome dataset LINCS L1000 CMAP CRISPR Knockout Consensus Signatures
Set type: gene perturbation
Association: gene-gene associations by differential expression of gene A following perturbation of gene B
Measurement: gene expression by L1000 assay

cathepsin C. The protein encoded by this gene, a member of the peptidase C1 family, is a lysosomal cysteine proteinase that appears to be a central coordinator for activation of many serine proteinases in immune/inflammatory cells. It is composed of a dimer of disulfide-linked heavy and light chains, both produced from a single protein precursor, and a residual portion of the propeptide acts as an intramolecular chaperone for the folding and stabilization of the mature enzyme. This enzyme requires chloride ions for activity and can degrade glucagon. Defects in the encoded protein have been shown to be a cause of Papillon-Lefevre syndrome, an autosomal recessive disorder characterized by palmoplantar keratosis and periodontitis. Multiple transcript variants encoding different isoforms have been found for this gene. [provided by RefSeq, Jul 2008] (NCBI Entrez Gene Database, 1075)

Increased expression (250):
DCXR, LRRC17, IGFBP5, VCAM1, COMMD8, GSTM3, RPA3, CXCL14, BRCA1, RNF167, TFPI, PLAT, CDC20, CXCL12, AKR7A2, ACAT2, FABP1, ACSL5, PDGFRA, ADIRF, SRGN, AKR7A3, EFEMP1, ERLIN2, SPARCL1,
ANXA6, JCHAIN, SRPX, CNN3, ADH5, FRZB, SKP1, ALCAM, PITX3, BCHE, SPINK1, DNASE1L3, TMT1A, SPARC, TMEM50B, DLK1, HADHA, HS2ST1, TFF3, ECI2, TXNDC9, GLUD1, DCK, TMEM14A, HOPX,
WASHC3, SCAND1, HNMT, TSNAX, PRKACB, NHS, PLS3, C7, ADGRG6, CRYL1, GALNT1, ARHGAP29, NUTF2, RGS4, SUCLG2, PDIA3, HTRA1, ELOVL6, AGR2, SPRED2, FAM162A, FSTL1, ADI1, DDAH1, EAF2,
PHLDA1, ACAT1, SEC23A, PLN, PSMD10, TMEM38B, LSM5, C1QBP, FASN, IGFBP4, PHTF2, COPS4, POLE2, PLPPR1, DIP2C, CCND2, CLCA1, HMGB3, GSTA4, AGA, TEX30, PID1, PBLD, FKBP3, UGT2B15,
PLPBP, FST, TMEM106C, CRELD2, NR2F1, ADAM9, DPYSL2, MXRA8, ATF1, CCNF, TCF21, REG3A, ESD, LAMP5, GTF2H5, ITGAE, NSL1, TSPAN7, RCN2, SAR1B, NDUFB5, PRKCA, CCDC47, CPVL, HSDL2,
LSM6, EFHD1, TMX1, LST1, SKIC8, FGFR3, AGT, INTS6, DMBT1, HMGCR, THYN1, COA3, PSMD4, CAPZA2, PDLIM3, MOCS2, SURF1, CEBPD, PRDX3, MANF, C1orf54, POLB, PAH, PENK, BMI1,
LSM2, DCPH1, ZBTB18, GGH, CHEK2, PTTG1, NELL1, DLGAP5, OSBPL8, PPP3CB, ACADM, ARL3, CETN3, PPP2R3C, MAD2L1, PRKD3, NBL1, KDELR2, SNRPG, G3BP1, ZCCHC24, TARDBP, DEFA5, TIMM8B, PLAAT4,
CTNNAL1, RLIG1, GPM6A, FERMT2, ABCA8, ADD3, KLF5, VRK1, SMYD3, BGN, DIRAS3, CDC7, MYRIP, MRPL12, MXRA7, MYBL1, SHLD2, ATRAID, HERPUD1, HIGD1A, CDKN3, S100P, EAPP, NAT1, ITGB3BP,
LHFPL6, ADK, ASF1A, CRISPLD2, SLC25A15, PLSCR4, SDF2L1, CD302, HMMR, LYPLA1, PPA2, SSX2IP, LYRM1, SPC25, MNAT1, GEM, CEP15, ABCD3, PRDX4, FBXO5, MARCKSL1, COL3A1, TCEAL1, SELENOF, GGCT,
LBR, NR2F2, BARD1, FBXO3, TBPL1, CD320, NEIL3, GNG10, PTCH1, ICAM2, CEL, SMS, GSTO1, PURA, SATB2, LAGE3, FGFR4, NDN, ACTR6, NSMF, SDHD, TOB1, RRAS2, CENPX, KCNE4

Decreased expression (249):
SSBP2, KRT7, S100A8, TGFBI, S100A9, KRT17, CDKN1A, HMOX1, TNFSF10, CYB5R2, HSPA1A, KRT6A, SLPI, COG7, KYNU, CA2, IRS2, DNAJB2, CD55, PDZK1IP1, CCDC86, TFRC, SOD2, CRABP2, CXCL5,
NR4A2, CSTA, LAMP3, SHC1, FIS1, CYP4B1, SERPINB3, TGFA, EGFL6, CD40, MVP, ALDH7A1, RELB, ATF3, TRAF3IP2, LAMB3, WDR7, SERPINB4, KCNK3, AZGP1, ACSL1, NEFH, MX1, YBX3, BHLHE41,
PERP, MYC, ASS1, KRT16, STX4, NBEA, AUTS2, L1CAM, GABRE, SLC7A7, FXYD5, CXCL10, TYMP, DOCK9, TMEM45A, MLXIP, ASNS, DDX21, HACD1, VLDLR, AHNAK2, HSPA6, GAB2, TENT5A, BEX4,
ZNF394, FLRT3, PON3, SPAG6, EPB41L3, EIF4H, HSPB1, LYPD3, AIM2, TFAP2C, LEF1, TUBA4A, HLA-F, XIC, KLF6, CD14, GPR87, KRT14, TRIM29, NIT1, SLC2A1, IL32, CHST1, CCN3, ZMAT3,
LIMK2, CUX1, HCRT, CHAC1, P4HA2, PPP1R15A, NCF2, GSTP1, ABCC1, SEMA3C, HLA-C, RGCC, TNFRSF21, MAP7, TLK2, CDIPT, IER5, NFKBIA, GRIA2, ETHE1, VAMP1, SPRR1B, ITGA3, TGM2, ZKSCAN1,
AGAP1, INPP4B, PRSS8, MNDA, FOLR1, S100A2, PPL, IGLL1, CARMIL1, SLC1A3, MARCHF6, UBXN7, SLC31A2, GPC4, BTG2, SCGB2A1, GALNT7, STAM, ZNF331, TARBP1, ELL2, MAGEA4, STAT6, NDRG1, TACSTD2,
RUNX3, POLR3E, PTGS2, PHIP, JUNB, PLCB4, C5AR1, ADA, RTN4, MGLL, LAMC2, SCGB1A1, CTSS, LDLRAP1, CDA, PFKP, CSGALNACT1, NELL2, STK26, SCD5, PLIN3, VPS37B, COPA, UFC1, CCR7,
HLA-B, RBMS1, DUSP4, ETS2, RSL1D1, ZFAND5, GALNT14, PEA15, AKR1B1, STX1A, CHI3L1, PGGHG, DNAJC2, TRIB3, FOSL2, SULT1A1, ABLIM1, ADAM10, ESYT1, PNMA8A, FBN2, DCLK1, ORC1, RASA4, MAP7D1,
RABEP2, MYO6, OAS3, CXCL8, TRIP6, SERPINB5, TPM2, PLA2G4C, STMN2, IFIT3, HLA-DQA1, SOX11, LAMA3, HK2, RSRC2, ELF4, GALNT12, TWIST1, IGF2R, CAPNS1, PPFIBP2, ANXA3, FKBP4, RPL10, PRSS21,
LONP1, ENPP2, ZNF750, TRIM44, EIF6, OPHN1, MAPKAPK2, PARP12, PLXND1, CSK, TNIP1, DSP, XK, COL4A2, YARS1, CAV2, TUFT1, ADM, CLDN4, KLK11, PLXNB2, CDC37, EYA2, HECA

Link: https://ncbi.nlm.nih.gov/gene/1075
